Gene list: LJP006 MDAMB231 24H-AZD-7762-3.33
Species: Homo sapiens
Database: Enrichr library LINCS L1000 Chem Pert
Set type: genes differentially expressed after treatment with a drug or compound
Resource: https://clue.io/

Up-regulated or higher (109):
- ABCC3 (ATP binding cassette subfamily C member 3)
- ABHD4 (abhydrolase domain containing 4, N-acyl phospholipase B)
- ABHD6 (abhydrolase domain containing 6, acylglycerol lipase)
- ACKR3 (atypical chemokine receptor 3)
- ADD3 (adducin 3)
- ADGRG2 (adhesion G protein-coupled receptor G2)
- AKR1C1 (aldo-keto reductase family 1 member C1)
- ALDOC (aldolase, fructose-bisphosphate C)
- AOPEP (aminopeptidase O (putative))
- APOD (apolipoprotein D)
- ASS1 (argininosuccinate synthase 1)
- ATF3 (activating transcription factor 3)
- ATP6V1G1 (ATPase H+ transporting V1 subunit G1)
- BCL3 (BCL3 transcription coactivator)
- BEX3 (brain expressed X-linked 3)
- BNIP3L (BCL2 interacting protein 3 like)
- CCNG2 (cyclin G2)
- CDKN1B (cyclin dependent kinase inhibitor 1B)
- CFB (complement factor B)
- CFI (complement factor I)
- CHRDL1 (chordin like 1)
- CLU (clusterin)
- DDIT4 (DNA damage inducible transcript 4)
- DHCR24 (24-dehydrocholesterol reductase)
- DHX40 (DEAH-box helicase 40)
- DNAJB2 (DnaJ heat shock protein family (Hsp40) member B2)
- EFNA1 (ephrin A1)
- EPHX1 (epoxide hydrolase 1)
- ETFB (electron transfer flavoprotein subunit beta)
- F13A1 (coagulation factor XIII A chain)
- FAM117A (family with sequence similarity 117 member A)
- FAM8A1 (family with sequence similarity 8 member A1)
- FBN2 (fibrillin 2)
- FOXO4 (forkhead box O4)
- FTH1 (ferritin heavy chain 1)
- GAA (alpha glucosidase)
- GABARAPL2 (GABA type A receptor associated protein like 2)
- GAS1 (growth arrest specific 1)
- GSDMB (gasdermin B)
- GSN (gelsolin)
- H2AC6 (H2A clustered histone 6)
- HLA-DMA (major histocompatibility complex, class II, DM alpha)
- HPGD (15-hydroxyprostaglandin dehydrogenase)
- IGFBP3 (insulin like growth factor binding protein 3)
- ITGAV (integrin subunit alpha V)
- ITGB4 (integrin subunit beta 4)
- ITM2C (integral membrane protein 2C)
- KLHL24 (kelch like family member 24)
- LCN2 (lipocalin 2)
- LDLR (low density lipoprotein receptor)
- LTBP3 (latent transforming growth factor beta binding protein 3)
- MAF (MAF bZIP transcription factor)
- MAGED1 (MAGE family member D1)
- MAGED2 (MAGE family member D2)
- MAGEH1 (MAGE family member H1)
- MAN1A1 (mannosidase alpha class 1A member 1)
- MXRA5 (matrix remodeling associated 5)
- NISCH (nischarin)
- NMRK1 (nicotinamide riboside kinase 1)
- NTS (neurotensin)
- NUPR1 (nuclear protein 1, transcriptional regulator)
- ORAI3 (ORAI calcium release-activated calcium modulator 3)
- PAN2 (poly(A) specific ribonuclease subunit PAN2)
- PBXIP1 (PBX homeobox interacting protein 1)
- PIK3IP1 (phosphoinositide-3-kinase interacting protein 1)
- PIR (pirin)
- PNRC1 (proline rich nuclear receptor coactivator 1)
- PON2 (paraoxonase 2)
- PRDX2 (peroxiredoxin 2)
- PROS1 (protein S)
- PRUNE2 (prune homolog 2 with BCH domain)
- QPCT (glutaminyl-peptide cyclotransferase)
- QPRT (quinolinate phosphoribosyltransferase)
- RARRES2 (retinoic acid receptor responder 2)
- RGS1 (regulator of G protein signaling 1)
- ROBO1 (roundabout guidance receptor 1)
- SALL2 (spalt like transcription factor 2)
- SAT1 (spermidine/spermine N1-acetyltransferase 1)
- SDCBP (syndecan binding protein)
- SELENBP1 (selenium binding protein 1)
- SIK1 (salt inducible kinase 1)
- SLC67A1 (solute carrier family 67 member 1)
- SOX4 (SRY-box transcription factor 4)
- SPATA20 (spermatogenesis associated 20)
- SPOCK2 (SPARC (osteonectin), cwcv and kazal like domains proteoglycan 2)
- SPON2 (spondin 2)
- SQSTM1 (sequestosome 1)
- SSPN (sarcospan)
- ST3GAL5 (ST3 beta-galactoside alpha-2,3-sialyltransferase 5)
- STK26 (serine/threonine kinase 26)
- STXBP2 (syntaxin binding protein 2)
- SULF1 (sulfatase 1)
- SULT1A1 (sulfotransferase family 1A member 1)
- SULT1A2 (sulfotransferase family 1A member 2)
- TBX3 (T-box transcription factor 3)
- TCEAL9 (transcription elongation factor A like 9)
- TCIM (transcriptional and immune response regulator)
- TIPARP (TCDD inducible poly(ADP-ribose) polymerase)
- TMEM59 (transmembrane protein 59)
- TMT1A (thiol methyltransferase 1A)
- TOB1 (transducer of ERBB2, 1)
- TPD52L1 (TPD52 like 1)
- TSC22D3 (TSC22 domain family member 3)
- TSPAN13 (tetraspanin 13)
- TUBA1A (tubulin alpha 1a)
- VAT1 (vesicle amine transport 1)
- VWA5A (von Willebrand factor A domain containing 5A)
- WIPI1 (WD repeat domain, phosphoinositide interacting 1)
- XIST (X inactive specific transcript)

Down-regulated or lower (93):
ADM, ADRB2, AGPAT5, ALDH1A3, ASF1B, ATAD2, AXL, BOP1, CCN1, CCNA2, CCND1, CDC25A, CDC6, CDCA4, CDK1, CENPU, CEP55, CNN3, CRIM1, CTPS1, DBF4, DKK1, DNMBP, DONSON, DTL,
EIF5A, ENO1, EREG, EZH2, F2RL1, FABP5, FEN1, FJX1, FOSL1, GCH1, GINS1, GINS2, GRB14, HSPA8, HSPD1, HSPH1, IGF2BP3, IPO5, ITGA6, MCM10, MCM2, MCM3, MCM4, MCM6, MCM7,
MELK, MTHFD1, MYBL1, NAV3, NCAPG2, NIBAN1, NIP7, NOTCH2, NR2F2, PAICS, PCNA, PHLDA1, PHLDA2, PLK1, POLE2, POLR1G, RAB3B, RAD51AP1, RFC2, RFC3, RGS4, RRM2, SEH1L, SERPINE1, SHCBP1,
SLC16A3, SLC20A1, SLC43A3, SMAGP, SPP1, SPRY2, SRM, TIMM9, TMPO, TOP2A, TRAM2, UAP1, UBE2S, UCK2, VDAC1, WDR43, YWHAH, ZWINT
